Organism: Mus musculus
Source: Enrichr library RummaGEO DrugPerturbations 2025
Set type: genes differentially expressed after treatment with a drug or compound
Resource: https://rummageo.com/

Up-regulated or higher (230):
Actg2 Adk Adra1b Adra2a Aff3 Ahr Ak5 Aldh1a3 Alx1 Amacr Amot Amotl2 Ankdd1a Ankrd33b Arhgap29 Arid5a Arid5b Arl5a Arl5b Asap1 Atf3 Atl3 Atp1b1 Atxn1 Bdnf
Bmp3 Btg2 Cacng7 Ccn1 Ccn2 Cd34 Cdc42ep3 Cdca7l Chac1 Chaf1b Chi3l1 Ciart Cirbp Cited2 Clstn2 Cnn1 Cnn3 Col19a1 Col6a6 Coq10b Crim1 Csrnp1 Csrp2 Ctnna2 Ctse
Ctxnd1 Dbp Ddx59 Dgke Dipk2a Dlc1 Dlk1 Dlx2 Dnajb4 Dusp10 Edn1 Egr2 Egr3 Epha3 Epha4 Ereg Eya1 Fabp3 Fam107b Fam174b Fgf10 Fgf7 Fgfr2 Fhl1 Fhl2
Flrt3 Fosl2 Foxn3 Frem1 Fst Fxyd7 Gabra4 Gadd45b Galnt14 Gclc Golim4 Grem1 Grid2 H2ac4 H3-3B Hdgfl3 Hemk1 Hs3st1 Id1 Id2 Id4 Ide Ier2 Ier3 Ifrd1
Ift43 Igf2 Il17d Il7r Impact Irs2 Itprid2 Jag1 Jph2 Kcnb1 Kcnf1 Kctd8 Klf4 Klf6 Klf7 Klf9 Klhl21 Klhl29 Large1 Lats2 Lhx6 Lhx8 Lims2 Lmo7 Lrrtm1
Lurap1l Mab21l2 Maoa Map4k3 Mcl1 Mindy3 Mmp12 Mmp16 Msrb3 Msx2 Nedd9 Nipal4 Nnt Nog Myc Nppb Nr1d2 Nr4a1 Nr4a3 Nt5c2 Ntn5 Oga Id3 Oxr1 Parva
Pawr Pax3 Pcdh7 Pdlim5 Per1 Per2 Perp Phldb2 Pik3c2a Plcxd2 Plk2 Plk3 Plpp1 Pmaip1 Porcn Ppp1r12a Ppp1r15a Prkar2b Prkca Prrg3 Ptgs2 Rap1gap Rasgef1b Rasgrp3 Rcan2
Rgs1 Ripor2 Rnd3 Rnf208 Rnft1 Rps27a Rsu1 Samd4 Setbp1 Sgk1 Sgms1 Sh3bp4 Sirt1 Skil Slc1a3 Slc30a1 Slc7a1 Slc8a1 Smoc2 Snx30 Snx7 Sostdc1 Sprtn Spry2 Srsf5
Srsf6 St3gal5 Steap3 Strn3 Sv2c Syde2 Sytl2 Taf5l Tef Tent5c Tex15 Tgfb3 Thbd Tiparp Tle4 Tmem200b Tmem47 Tmtc2 Tnfsf18 Tnmd Usp53 Vcl Vgll3 Vti1a Wdfy1
Wnt5a Wsb1 Zfand5 Zfp91 ZNF408

Down-regulated or lower (191):
Ampd2 Angpt2 Anln Apaf1 Arhgef39 Arl6ip1 Arsj Aspm Aurka Birc5 Bivm Bmal1 Bmp5 Bub1 Bub1b Ccdc77 Ccna2 Ccnb1 Ccnb2 Ccnf Cdc20 Cdc25b Cdc25c Cdca2 Cdca3
Cdca8 Cdkn3 Cenpa Cenpe Cenpf Cenpl Cep19 Cep250 Cep55 Chac2 Cip2a Ckap2 Ckap2l Ckap5 Cks2 Clasp1 Cntrl Col9a1 Crb2 Creb3l1 Cyren Depdc1a Depdc1b Dlgap5 Dusp7
Ect2 Edrf1 Efs Eme1 Eri2 Espl1 Fam110a Fam193b Fbxl19 Gfm2 Gramd1a Gtse1 Haspin Hmmr Hoxc5 Hoxc6 Hoxd11 Hspa12a Hyls1 Ice2 Inava Iqcc Itga4 Itih2 Kctd7
Kdm2a Kdm5c Kdm6a KIAA1614 Kif14 Kif18b Kif20a Kif20b Kif22 Kif23 Kif2c Klhdc7a Klhl20 Klhl28 Klhl42 Knstrn Kpna2 Ksr1 Leo1 Lgr5 Mansc4 Map3k4 Mapkapk2 Mapkapk3 Marchf10
Mbd4 Medag Mettl4 Miip Mki67 Mlh1 Mns1 Msln Ndc1 Nde1 Nek2 Nemp1 Neurl4 Nmnat1 Notch1 Npy4r Nt5e Nuf2 Nup37 Nusap1 Nyap1 Ovol1 Pafah1b2 Parp3 Parpbp
Pif1 Pimreg Pkhd1l1 Pkn3 Pla2g4b Plk1 Pnpla6 Ppp1r3d Prc1 Prr33 Ptgir Pwwp3a Racgap1 Rara Rcor2 Rmnd1 Rpl29 Rreb1 Sack1d Sapcd2 Senp8 Sgo1 SGO2 Shcbp1 Six4
Slc39a10 Srl Sstr3 Swt1 Tacc3 Tasor Tecpr2 Tert Thap2 Tnpo2 Tnrc6a Top2a Tpx2 Traf4 Trim11 Trim46 Trmt1l Troap Ttc9c Tubgcp4 Ube2c Ube2t Uhrf2 Unkl Usp45
Wdr54 Zbed4 Zbtb18 Zbtb26 Zbtb40 Zfp2 Zfp207 Zfp217 Zfp322a Zfp467 Zfp661 Zfp93 ZNF324 ZNF454 ZNF7 Zscan20

Gene set: GSE67266 5 V 3 ETOPOSIDE MOUSE
Study: GSE67266
